# Cell-essential genes in G472NS-Cas9

Organism: Homo sapiens
Source: BioGRID ORCS
Library: TKO (Toronto Knockout) v1 (CRISPRn, knockout, Cas9)
Format: Pool, negative selection
Genes scored: 16975
Analysis: BAGEL
Hit criterion: Score.1 (Bayes Factor) > 3.0
Study: MacLeod G (2019), PMID 30995489

Hit genes have a minimum BF of 3

Hits (1756):
SSU72, IMP3, POLR2L, TXNL4A, XPO1, WDR43, TICRR, RCC1, ANAPC5, XRN2, LSM7, ATP5F1D, OLIG2, POLA2, SF3B3, POLR2A, KPNB1, ATP5F1B, POP5, NFS1, SARS1, DDX46, POLR3A, RPN1, CIAO2B,
CDK6, VCP, TOP1, KIF11, PLK1, CENPW, LTO1, YARS1, NCBP1, WDR77, DHX15, CDC16, RBM25, NOP16, CDK9, EFTUD2, RPA1, SOCS3, SACM1L, RANGAP1, WDR70, DDX41, NSMCE3, LAS1L, PSMA1,
UTP23, UPF2, UTP6, NKAP, CENPA, POLR1C, MASTL, PDCD11, GTF2B, EXOSC8, GINS3, GTF2A1, HDAC3, COPA, CUL1, COPS6, POLR1A, POLA1, UTP4, THOC2, RNGTT, RRM1, NOL6, MRPS14, RABGGTB,
SF3B5, OIP5, DONSON, PCF11, NOP56, PSMD14, HTATSF1, TPX2, TSG101, IMP4, PPIL4, VHL, NAT10, PSMB1, RAE1, EEF2, TAF1A, SLC7A6OS, PRPF19, HAUS5, RRS1, KAT8, MRPS24, ISCU, DBR1,
EIF4A3, EIF2B1, TINF2, SYS1, HJURP, PMPCA, CHMP2A, UBA1, SMC2, MRPL13, BUB3, OGT, SOX9, CENPM, NPAT, PSMG3, SPDL1, PRMT5, LRR1, NDUFA6, SRSF1, CENATAC, PRPF38B, EIF2B5, FARSB,
PWP2, NVL, HSCB, DET1, INTS8, CDC25B, CDC123, TAF1B, SAE1, NARS1, CCT2, DHPS, DTYMK, DCLRE1B, POLR2I, MCM3, TNPO3, TARS2, DAD1, SKA3, CINP, ZNF407, CHD4, NUP205, UTP3,
NDUFAF3, KIF23, PSMD3, WDR3, TRMT6, ACTR10, POLR3K, COPS3, EXOSC4, ARCN1, BIRC5, TSR1, FANCI, GPKOW, SOD1, NSF, SRSF11, MAK16, DPAGT1, SF3B1, GTF3C5, PCNA, COPB2, VARS1, THOC1,
ISG20L2, BUD31, SUPT6H, SRRT, AFG2A, CIAO1, EIF6, CPSF1, VPS13D, BRIP1, LSM11, ZBTB35, RPL18, CCT7, BYSL, DDOST, ABCF1, RPN2, POLR2H, DDX59, RPP25L, COPB1, TEDC1, MED11, FANCC,
NLE1, PSMB4, RPL12, CPSF2, TRAPPC3, ANAPC4, THOC5, CENPK, EIF3I, NAE1, AURKB, RMP64, CSTF3, TERF2, NOL10, MFN2, NAA25, SRBD1, USPL1, TUBG1, RTF1, CENPP, NAPA, POLR2E, EIF2B2,
CUL3, SLC35B1, KMT5B, CDC45, SNRNP70, NOC4L, SNW1, TEX10, COX10, PDCD7, SRPRA, OXA1L, TTC27, SNIP1, NRF1, HNRNPU, HINFP, ATP5F1A, U2AF2, GPN3, PAK1IP1, DDX18, PRKRA, ABCB7, EIF3B,
CEP152, MYC, MRPL20, COX5B, WDR74, FEN1, DROSHA, TANGO6, CDK2, KARS1, RRP9, SRRM1, CIAO3, PSMA7, RUVBL1, NELFA, MRTO4, SNAPC4, RNF20, TEFM, CFDP1, DDX55, FECH, ELP5, MRPL37,
WRAP53, MCMBP, RBBP6, TRAPPC1, BAZ1B, PRMT1, CEBPZ, DNAJA3, NDUFB10, PFDN2, CDAN1, NDUFA11, SNRNP200, INTS9, WDR33, IPO11, IARS1, UPF1, TBCC, POLR1B, GRPEL1, UBTF, TRMT5, RTEL1, NUP88,
WARS1, DGCR8, SMC4, SS18L2, PSMA5, DDX52, NAA20, ZNF598, CTDP1, MRPL39, TOP3A, LARS1, GINS2, MRPL43, EIF2S1, OSGEP, RARS2, TBCD, NUDT21, MRPL54, GUK1, TRAIP, SRP54, RFC2, ATP2A2,
DYNLRB1, YARS2, QARS1, SLF1, VIRMA, MEPCE, ALG2, HNRNPA2B1, UTP11, GTF3C1, URB1, XRN1, HMBS, DHDDS, NOP2, CNOT3, TRAPPC11, TUBGCP2, NUBP1, GFM2, CSTF1, MCM7, TSR2, MMS22L, PAXBP1,
TRIAP1, NCAPH2, DHX37, UBA2, PPP1R35, THAP11, ECD, MRPL45, USP5, INTS7, PNISR, SFSWAP, ATXN10, RFC3, UFSP2, SNRNP35, CDC20, TUBD1, RPL31, ZNHIT6, RPS5, RCL1, SQLE, ERCC4, AFG3L2,
ELAC2, CHEK1, DTL, MAT2A, NELFB, PSMD8, MTPAP, SRSF2, CCNK, ACLY, SNAPC2, CCT3, MCM3AP, RPF1, PDS5B, PRPF3, CDC23, MRPS11, ANAPC2, ORC3, NIP7, MDN1, CCNA2, TWNK, NOL9,
CPSF3, KANSL3, ZC3H8, TRIM4, RTF2, NDUFS2, PSMD11, RPS2, SKIC8, AIRIM, RIOK2, TRRAP, DIMT1, DDX23, AFG2B, SEC13, CCT6A, METTL16, AARS2, DDX21, SETDB1, GTPBP4, MARS2, POLR1H, NUMA1,
NOL7, QRICH1, RRP12, TAF5, WEE1, TKT, SPOUT1, TONSL, SRSF7, POLR1E, WNK1, TUBGCP3, CCT4, PRPF31, TOP2A, CPSF6, ACTR1A, AHR, NUP98, RIF1, TRAPPC14, MRPL4, FANCA, TCP1, NOP14,
VPS72, CDC5L, RBM19, SMC5, TTI1, SKA1, WDHD1, TTF1, EFL1, HSPA9, BLM, NDUFB8, EXOSC2, HARS2, NSL1, SURF6, BRF1, NDUFS7, SLU7, GPS1, METTL3, UTP14A, MRPL46, DKC1, HYOU1,
DARS1, ARIH1, KNL1, SNCB, NUP85, POLR3C, VMP1, MIOS, RFC4, RNF40, BUB1B, PABPN1, MARF1, TAF6, VARS2, MRPL11, EXOSC3, RPS19BP1, MCM6, TTI2, FARS2, MRPL17, VRK1, HNRNPK, USHBP1,
DDX56, DAZAP1, PCID2, DDB1, CEP192, ALG11, ARFRP1, NDOR1, TBP, EIF2B4, SFPQ, FARSA, COG2, NDC80, AMZ1, NCAPH, EXOC1, TUBGCP5, MRPL57, RSL1D1, MTFMT, DNAJC9, NDUFAF5, CYC1, XAB2,
GNL3, UTP20, ATP5PB, PDE4DIP, DCTN2, GTPBP8, PPAN, CDIN1, USP39, NUP62, LIN52, PPIL2, ARL2, MYBBP1A, RACGAP1, CENPE, PDRG1, RACK1, NDUFC2, TAF1C, CTC1, MCM5, TRAPPC8, CTU2, MTOR,
RPL11, ELL, NPAS3, ZBTB11, SF1, MIS18BP1, DNA2, ERCC3, TM9SF3, PRPF4, SNRPD3, MRPL38, MIPEP, POP1, SNRPB, ELP1, CENPT, QRSL1, CENPI, MCM10, SNRPE, WDR25, ORC6, DHX8, CPOX,
EIF3D, CCNB1, TUBGCP4, DOLK, NUP133, ORC5, TIMM23, NAA10, SLC30A9, MRPL21, TRNAU1AP, MDM2, GTF3C2, TIMM22, FTSJ3, SLC25A26, STN1, LONP1, RBM48, TRA2A, PPP1R15B, ELP4, TIMM44, NUDC, EXOSC6,
CLP1, SPRTN, UFL1, FNTB, ROMO1, GTF2E1, FBL, AASDHPPT, ZMAT5, CHMP6, SPCS3, TMEM41B, TUBGCP6, MED26, BRF2, EXOSC1, NSMCE2, RRP1, RUVBL2, NUCLEOLIN, VPS28, RBM14, GNL2, HAUS3, RPS15A,
RFWD3, SART3, DIS3, STK40, NSMCE4A, TRMT112, PARN, YJU2, EPRS1, MRPL51, UBA5, NUBPL, SNAPC3, PSMC2, ARMC5, EIF3M, CCDC86, SSBP4, PRP4K, SIN3A, PHB2, MRPL44, NDE1, FBXW7, RP9,
CHAF1A, GARS1, INTS4, NUP155, RPP21, PHB1, MRPS26, E4F1, GTPBP10, WDR46, PTPN23, CENPF, MRM3, DHX36, CAB39, IFFO1, DDX6, AQR, RFC1, WDR75, TIMM50, ABCB8, RPS13, LYRM4, INTS6,
GFM1, MBLAC1, GNL3L, TUBE1, RAD51D, PAFAH1B1, MED30, INTS3, PNN, AAMP, ODR4, MIMS1, MRPL9, TARS1, MRPS30, MAP2K7, TECR, TIMM10, SRP72, KISS1R, SMC1A, PRC1, CHD8, IGBP1, SNRNP48,
MRPL53, POLR2D, KLHDC10, RPF2, GADD45GIP1, GIMAP5, KIF2C, SCO1, SKP2, LUC7L3, ALG1, KANSL2, NEMF, OPA1, KTI12, HUWE1, CTR9, RPLP2, KANSL1, CDCA5, WDR4, COA3, PTCD3, SUPV3L1, BRIX1,
TFR2, NDUFS8, ACTL6A, DDX27, GTF2H4, REST, U2AF1, SF3B2, TOMM40, MRPL14, SCFD1, MRPL18, RPUSD3, DDX47, DNMT1, VPS25, PSMC3, TIMMDC1, CDC6, POLR1F, RTTN, SRP19, KIN, PSMD1, ZZZ3,
IBA57, RRAGA, SEH1L, KDSR, MALSU1, THG1L, RNPC3, OSBP, EIF3L, MED20, PNPT1, DDX20, MRPL28, SART1, DOT1L, COX19, LTV1, PUF60, BMS1, RPS18, UQCRC1, RINT1, GRB2, PSMG1, ALG14,
UTP18, HNRNPH1, MPHOSPH10, IARS2, HSD17B12, MRPL23, CS, GET1, FNIP1, EGFR, UCK1, YKT6, EIF5, MRPS15, UTP25, ANAPC15, NRDE2, POLM, GINS4, RBMX, CCND2, USP37, GTF3C3, NHLRC2, SAMM50,
RPL8, HCFC1, KATNB1, USP8, MRPL12, POLR3H, ACO2, SREK1, TSLIG1, FBXO5, MRGBP, RBBP4, PLRG1, HARS1, COPS4, EIF4G1, ORC4, RCC1L, NDUFV2, MICOS13, RAD51C, SLC25A28, POLR1G, BUD23, SCOC,
MTRFR, CARS2, COX4I1, SMNDC1, NCAPG, NDUFB5, NDUFB2, SAP130, ALG13, MRPS18A, BPTF, DCP2, BRCA1, BCCIP, RPTOR, PNKP, FANCF, PRPF8, CCNH, PPP1R8, ELP6, DSN1, PHAX, ZC3HC1, PPP3R1,
SMG1, CHMP4B, PSMD13, MED17, ORC2, DMAP1, SF3A3, CDC37, MED6, C19orf25, IPO13, NCBP2, RHOA, USP36, CDC73, NFIB, ZNHIT2, HAUS8, KLF16, RPP38, ZNF625, MRPS35, EIF3A, NDUFA1, CFAP298,
PGK1, RNF113A, ERCC6L, ASCL1, EXOSC10, GLRX5, NUP43, TBL3, TRAPPC13, DHX33, C1QBP, CIT, UROS, DCTN5, DNTTIP2, ATG4D, SOD2, ABCC11, ISCA2, FLCN, ILF3, POLRMT, FSAF1, NDUFB7, CEP85,
ZNF217, NAA15, POLR3F, FANCD2, EXOC3L2, DDRGK1, ARMC12, FDFT1, MAGOH, MFAP1, NOM1, NKAPD1, TEN1, SETD1A, NOC3L, PHF12, MVD, PMPCB, MRPS23, SLIRP-OT1, PTPA, VPS16, POLR2C, MTIF2, COP1,
PTOV1, MRPS18B, ATP6V0B, SPC24, HTT, ARL6IP6, BCAS2, SLC39A1, HAPSTR1, NPLOC4, ZBTB7A, GRSF1, MRPS7, SDE2, NUFIP1, UFM1, PSMG4, PSMA2, SPC25, MCM2, POLE2, ZNHIT3, TRUB2, MED27, CHCHD1,
EIF3K, TRPM4, NUP93, RMP24, EIF3G, FBXO11, ELP3, CYB5R4, PSMB7, SNF8, SMC3, RPL10, PILRA, DYNC1H1, TFB1M, ATG2A, CTRL, LSG1, POLG, RPP40, SNRPF, YY1, KAT14, ZNF17, BCL7B,
PDCD5, METTL14, ARNT2, ERCC2, KLC3, HSPA5, WDR18, THAP12, PILRB, ILF2, ATR, NOP58, COPS5, NXF1, TXNRD1, TUT1, RBBP5, POLD3, RPAP1, LAMTOR2, TMEM70, PSMA4, TXNL4B, UPP1, HEATR1,
MED4, LINC02694, IGF1R, ATP5MG, UQCRQ, COQ4, POLR1D, NUDT16L1, STX18, GET4, MTBP, TUFM, EXOC8, DNM1L, ZPR1, DSCC1, ERCC1, NDUFAB1, EXOC7, COPS2, NDUFB9, NUP214, GLCCI1, ZNF236, KRT86,
RPL38, ATP6V0C, MMP15, INTS5, PPM1D, UFC1, NDUFA13, SPINT1, WDR44, MNAT1, GPN1, SF3A2, NUDT1, NSMCE1, GET3, ACACA, NOL8, EPOR, OR7G3, IWS1, FNBP4, RPL13, EMSY, INTS11, NOPCHAP1,
DNAJC11, NDUFA8, SENP8, COQ5, RPL10A, LIN54, DHX9, SNUPN, ADGRL1, CLSPN, NDUFB11, NACC1, PNO1, PLK4, ZNF283, CTNNBL1, MRPL41, CWC22, PRKCI, MYH9, TSLIG3B, SEC16A, CDCA8, CTSH, SALL1,
LAMTOR5, LAGE3, POLR2B, GEMIN2, UTP15, FBXO2, RPS4X, DDC, PET117, CPA5, PPIA, UBXN6, COX6B2, EWSR1, GNA11, PSMD12, GTF2A2, CNOT2, NOP10, XRCC3, NDUFS1, CLPTM1, YEATS4, VPS33A, YTHDC1,
TNFRSF8, S100A7P3, RPL9, CENPL, SRSF3, SYNE4, KRTAP13-4, HSPA8, GARIN1A, ECT2, NR2C2AP, MYEOV, INTS14, H1-5, GRWD1, DPF3, PRKAR1A, MRPL34, GTF2E2, NXPH1, RPL4, SPMIP3, NUP107, C19orf73, TOPBP1,
COA7, ATMIN, CTCF, SUGT1, PQBP1, CHERP, NOP9, NDUFB6, PDSS2, NDUFA10, TMEM38A, REX1BD, GEMIN5, PSMG2, LAMTOR4, CDIPT, WDR55, HSPB1, ICAM3, HCFC1R1, NDUFS3, STX6, MRPS6, SLC27A5, C9orf78,
UBE3D, EDAR, CAPZB, NELFE, COQ2, SEPHS1, LSM14A, GTF2I, C1QTNF4, TBL1XR1, EIF1B, HOXA11, SCAND1, PEX10, IP6K3, DNAJC17, MRPL27, LSM12, RPS6, NDUFA5, ELN, YLPM1, ING3, BUB1, TMEM151A,
TEX44, PI4KA, ZNF830, ATP5F1C, ALKBH4, MTRF1, GAR1, PEPD, BRSK1, MARS1, MFSD12, PRPF18, RBBP8, CRLF1, TRAPPC4, DDX51, CEP55, MYL6, SEC61A1, GATB, TBCB, BNIP1, AATF, CKAP5, NXNL1,
LIPT1, TAB1, HSPA1L, GPI, NELFCD, ANKLE2, GBE1, MED28, STRIP1, SLC25A10, SMARCA5, ZCCHC9, FBXL5, RHCE, ATF7, SOX2, CENPO, NRIP2, DNAJC8, MTG1, ENPP7, SRCAP, ARID3A, RPS21, PSMB6,
CATSPER1, RBM17, CSNK1A1, MCM4, CRYGB, LEP, RPS11, ST8SIA5, RRAGC, SARS2, KRI1, CDK13, EIF5B, MAD2L1BP, SIRT2, NDUFAF8, FXN, COPZ1, CHCHD2, KDELR2, TM2D2, RFC5, LRPPRC, OR9K2, HCCS,
ZSCAN25, UPF3B, RASAL1, MMD2, CEP135, MTERF1, CHTF18, EAPP, ZNF75A, TFB2M, MED22, KATNIP, SMC6, RPE, NAA30, PPWD1, CEP295, TFIP11, SMG5, TIMM29, PSMC5, SYVN1, BBC3, USP1, CNPY1,
GNB1L, PES1, TTC1, NOB1, MRPL49, MARVELD3, HSD17B10, ZWILCH, ELP2, UBL5, SNU13, PLEKHJ1, LIG4, EBAG9, CRCP, POT1, NUP160, SRPRB, SRP68, MED7, SPCS1, PSMD7, THOC7, PFN1, GDI2,
TAF13, USP16, MED18, C9orf153, ZNF343, IL31, SUZ12, NCAPG2, G6PD, DHX16, CD19, POP4, GFER, PGLYRP1, KDM1A, PPP2R1A, DARS2, KNTC1, NAA38, AARS1, COPE, DICER1, WBP1, WDR82, POR,
RIOK1, PEX6, EIF1, RPS9, LEO1, WDR1, MRPL2, BOD1L1, ABT1, NUDCD3, PHLDA1, DIDO1, COA1, CCT5, VXN, COASY, SLC6A8, NARS2, OR4D10, PCBP1, SNRPD2, VAC14, MRPS10, AIFM1, GORASP2,
U2SURP, CRTC1, RBM28, OR2S2, ZCWPW2, GSTT1, ASB9, BRMS1L, UBA3, GSC2, RNASEH2B, MRPL33, HTR3C, ARNT, CEP120, CCNG2, DLD, TGFBR1, NUP58, NHP2, LSM4, GBF1, SLC38A6, ZNF622, ANKRD49,
RMND1, RBM15B, MED9, DUS4L, STUB1, TXNL1, ORM1, TRMT61A, ZCWPW1, PRSS58, PNPLA8, KLHL3, SLC51B, MUL1, PSMB5, AUTS2, POLR3B, LKAAEAR1, PTPN11, LRFN4, REDIC1, NEK2, MITF, TLCD1, BRDT,
SERTAD2, PCSK4, COX5A, ATP5ME, RPL7, PAIP2, BBS9, CARNMT1, DHX38, SARNP, DDX28, COX6B1, PPL, RAD1, LDLR, YIPF2, MTERF3, EEIG2, PTK2, MRPS5, KIF22, ZNF878, FANCL, C6orf136, PRR13,
VPS52, TMED10, PSMC6, ATP6V1D, PURB, RNF148, NOL12, LIAS, KIF18A, MRPL24, SRI, VPS18, RPAP2, TTK, CDC42EP3, FUT6, INO80B, FMC1, TGFBR2, AFF1, DNLZ, RANBP2, TIPRL, FUT7, SUPT16H,
MTRES1, KEAP1, MRPS18C, MBD1, SDAD1, SPDYA, ACHE, NOLC1, SCAF4, PIGS, FOXA3, FASTK, IGFBP1, LAMP1, BAP1, SEC11A, CEACAM6, SBNO1, PRKRIP1, TMED7, PSMB3, DLGAP5, STX7, PODXL, CERS4,
WDR83, THAP1, NDUFA2, MRPS34, UQCRFS1, NPVF, MRPS27, UBE2I, HIRA, POLD2, FUCA1, PTPMT1, NRBP1, KLF2, PON1, KBTBD2, ARHGAP11A, CAMKV, DDA1, ZNF660, CENPQ, NABP2, GAREM2, ASB10, PRMT2IP,
AIFM2, NACC2, MGAT2, SMARCA4, SLC26A3, RPUSD4, NFE2L3, CLDN23, MTREX, TOMM7, RNASEH1, SCYL2, PPARGC1A, ATRX, RRM2, PELO, H2AX, SIPA1, YAE1, RCOR1, ZNF212, CDS2, RPL19, LRRC39, GSK3A,
MDM4, YJU2B, ACTB, PRRG1, GCN1, C1QL2, HASPIN, HES2, CLNS1A, SMURF2, TAF12, NUP62CL, ITGB1BP1, PLAC8, UQCRH, GSPT1, LINC02875, GPATCH1, ZPBP, FBXO22, PPM1G, R3HCC1L, BHLHA15, AURKA, EIF1AD,
DND1, HAUS1, ZNF570, SUDS3, RALA, HOXA7, RGS11, PSMA3, DCTN6, IL15RA, TNFRSF17, EIF4H, RBP7, GZMB, CBLL1, UBE4B, EIF4ENIF1, RAB8A, MRPS31, TSFM, TENT5D, NRM, SURF1, DCTN4, FAM228B,
SGO1, CNPY2, RAD54L2, ZFP14, CASP4, OR8K3, MRPL40, SNAPC1, SF3B4, ZFAND2A, SLC12A2, ADCYAP1R1, MMS19, OR2AP1, ZC3H10, MRPS16, ZNF707, PKMYT1, BMI1, PDPR, MRPS22, YTHDF2, HNRNPH3, EML2, ADAT3,
ETV2, HSPA14, SRRM2, PIK3R1, GLRX3, FKBPL, FAM162A, GINS1, HSP90B1, MCAT, NDUFA9, SULT1A2, ASNS, NAA50, DPM2, ZNF335, VGF, PRPF40A, ZNF574, FERD3L, ANAPC10, SLF2, CACTIN, SAR1B, MTO1,
DLX2, BAMBI, SRSF9, ZNF784, VEZF1, ESF1, SLC43A2, PNPLA2, DYNC2LI1, SBNO2, TOMM22, LMF1, GALNS, TRMU, ARMC7, EIF3H, XPA, PSMD4, CNP, TFAM, CPA4, NANOS1, PTPN12, MPZL1, AFF4,
NEMP1, KLHL7, H4C1, GNB2, HOXC4, LILRB5, NUDT4, ANKRD11, CALCB, ATG4C, CSNK1G2, CCDC110, PRORP, ZNF785, ZBTB4, TBCA, PAGE1, OR1Q1, HMGCR, CHD1, HIC2, SORD, STUM, UNC45A, WDR5,
KRR1, INTS1, EHD1, KRT79, SLC31A1, RHPN2, TMED2, PIGV, PPP4C, FAM50A, RHOBTB1, ZNF267, ARSD, SPRY2, EXOC3, ELSPBP1, OAZ1, HUS1, PRPF39, CEP350, SPACA4, FOXK1, SEPSECS, CLDN15, STK39,
MNX1, SPN, ZNF610, TPSD1, NASP, BCL2A1, GRAP, LGALS14, GNG11, LINC02915, RDH5, UQCRB, SLC26A11, UST, NUDT15, APPL2, F2RL3, FNTA, CHAF1B, SON, ACSL3, PRELID3B, GOT2, ELOB, VOPP1,
BRCC3, PLCG1, A4GALT, INPP5A, OR52B2, PDIA3, COX18, LNP1, RNF220, PEX3, GTF3C6, RPLP1, MED21, CNKSR1, ICAM1, HSP90AA1, USP32, SYT15, CFL1, NXPH4, PMS2, CUL2, BLTP2, RFLNA, PABIR1,
RFX2, MINAR2, DNAJB9, CHRAC1, CHADL, MCM8

Cells: G472NS-Cas9 (Glioblastoma Cell Line)
Setup: Timecourse, 14 Doublings
Phenotype: cell proliferation
